Gene list: Mouse brown fat 5 months vs 24 months GSE25325 aging:281
Species: Mus musculus
Database: Enrichr library Aging Perturbations from GEO
Study: GSE25325
Set type: genes differentially expressed between older and younger samples
Resource: http://www.ncbi.nlm.nih.gov/geo/

Up-regulated or higher (305):
6430571L13Rik Acacb Acly Acot11 Acot13 Acsl5 Acss2 Actr1a Adissp Adss1 Alad Aldoa Amy2a5 Anapc16 Angptl8 Ank Anxa2 Ap1b1 Aplp2 Arhgef11 Asb2 Atox1 Atp2a1 Atp5f1b Atp5mc3
Atp5mf Atp5mg Atp5mj Atp6v1e1 B2m Bag1 Bcl6 Bgn Bhlhe40 Bscl2 Btf3 Cav1 Ccdc3 Cd164 Cd274 Cd59a Cd81 Chchd1 Chchd10 Chpt1 Ckb Comt Copb2 Coq7 Cox4i1
Cox5a Cox6a1 Cox6a2 Cox7a1 Cox7a2l Cox8b Coxfa4 Cryab Ctnna1 Ctsb Dag1 Ddit4l Decr1 Degs1 Dhx32 Dtnbp1 Dusp1 Dynlt3 Ecsit Edf1 Eef1a1 Eef1g Egr1 Eif1 Eif3d
Eif3f Eif3i Eif4ebp1 Elovl6 Emp1 Eno3 Etfrf1 Fabp4 Fbxo6 Fbxw5 Ffar3 Fhl1 Fmc1 Fnta Ftl1 Fxyd6 Gja1 Gldn Gm10029 Gm12816 Gm5069 Gm6548 Gm6988 Got2 Gpc1
Gpi1 Gpx1 Grina Guk1 H1f2 H2bc7 H3f3b H4c1 H4c8 Hadhb Hbb-bs Hbb-bt Hmgn3 Hsd17b8 Hspb6 Hspb8 Idh3a Idh3g Inafm2 Itpk1 Kng1 Laptm4a Lep Lgals1 Lgals3
Lsm4 Maf1 Mb Mecr Med10 Med28 Mfge8 Mfn2 Mgp Mgst1 Mgst2 Mgst3 Micos13 Mien1 Mif Mlxipl Mmd Mrpl12 Mrpl17 Mrpl2 Mrpl23 Mrpl33 Mrpl42 Mrpl50 Mrps33
Mrps34 mt-Atp6 mt-Cytb mt-Nd6 Mvb12a Myadml2 Mybpc2 Myh4 Myl1 Myl6 Mylpf Myom2 Myoz1 Nap1l4 Ndufa11 Ndufa2 Ndufa3 Ndufa5 Ndufa6 Ndufa7 Ndufa8 Ndufaf1 Ndufb10 Ndufb5 Ndufb8
Ndufb9 Ndufs4 Ndufv1 Ndufv2 Nedd8 Neurl1a Nme2 Npc2 Nudt19 Nudt4 Park7 Parm1 Pcbp4 Pdlim3 Perm1 Pfdn5 Pgam2 Pgm2 Plin2 Plin3 Plpp3 Pnpla2 Poldip2 Polr2g Ppp1r27
Ppp2ca Ppp3cb Prdx1 Prelp Prr13 Psma2 Psma5 Psma7 Psmb5 Psmc2 Psmc4 Psmd4 Pttg1ip Pvalb Rab6b Rap1b Rasl12 Rpl12 Rpl18a Rpl23 Rpl24 Rpl26 Rpl27 Rpl27a Rpl29
Rpl3 Rpl32 Rpl38 Rpl39 Rpl3l Rpl9 Rplp1 Rpn2 Rps10 Rps14 Rps2 Rps21 Rps3 Rps6 Rps7 Rps8 Rps9 Rsph3a S100a8 S100a9 Samd9l Sbk1 Scamp2 Sccpdh Scd1
Sdhc Sdhd Selenop Sema4a Serf2 Sif1 Skp1 Slc25a19 Slc25a28 Sncg Sod2 Srp14 Ss18l2 Suclg1 Suds3 Sumo1 Szrd1 Taldo1 Tbca Tcap Tcea3 Me1 Thoc7 Thrsp Timm17a
Tmem109 Tmem11 Tmem147 Tmem184b Tmem256 Tmem45b Tmem79 Tmod4 Tmx4 Tnfaip1 Tnnc2 Tnni2 Tnnt3 Tpi1 Trap1 Tubb5 Uaca Ube2l3 Ubxn1 Uqcc2 Uqcr10 Uqcrh Vdac1 Vdac2 Vdac3
Vps28 Wbp2 Zcrb1 Zdhhc4 Zfand3

Down-regulated or lower (295):
Ubl5 Ckm Tle5 Ndufv3 Iscu Herpud1 Tufm Mlf2 Zbtb20 Snx10 Ly6e Ppa1 Cst3 Coq9 Fmo1 Immt Nfix Phpt1 Atp2a2 Pcbp1 Slc25a20 Eif4ebp2 Angptl4 Lncbate10 Prxl2a
Fam162a Ppargc1b Slc27a1 Rnf10 Sdr39u1 Sparc Phlda1 Ogdh Rnf44 Gatd3a Fth1 Ralbp1 Map2k3 Myl3 Ces1f Col4a2 Actn4 Hagh Rpl41 Tst Mgat4b Clptm1 Cdk16 Bag3 Spg7
Hsd17b12 Elovl5 Cyp2e1 Btg1 Afg1l Slc24a3 Akr1a1 Csad Aco2 Idh1 Rplp2 Slc25a5 Dlst Hsd3b7 Bcat2 Osbpl9 Glrx5 Dgat2 Pald1 Pdap1 Blcap Col4a1 Fah Pcca Acbd4
Slc27a2 Hibadh Mrpl30 Agpat2 Tmsb4x Pdha1 Aip Aatk Amotl1 Hspg2 Lamp1 C1qtnf12 Fh1 Lpl Ndufa1 Carhsp1 Dnajb1 Apoc1 Rab5if Slc25a44 Smpdl3a Pnpla3 Ucp1 Cd1d1 Tbc1d13
Adipoq Jtb Gsto1 Ppm1a Ppp2r1a Eci1 Hspa8 Depp1 Aspg Oxct1 Capns1 Txnip Sav1 Hsp90b1 Mmp2 C3 mt-Nd4 Dnajc15 Ndufs8 Gnai2 Aldh2 Cfd Selenow Ubb-ps S100a1
Letmd1 Vegfb Get3 Ivd Higd2a Scp2 Irs3 Eif4e3 Slc25a35 Stip1 Atp6v1b2 Bckdha Rps27l Tpm3 Sod1 Prkaca Dolk Ubb Tnnc1 Adipor1 Itm2b Bet1l Rp9 Eno1 Aurkaip1
Coq10a Paqr9 Mrps12 Tspo Fcgrt Anxa6 Pabpn1 H2-D1 Gabarap Dnajc5 Mt1 Acadl Tnnt1 Pccb Lrg1 Cdo1 Ndufa9 Mrpl34 Sult1a1 mt-Nd1 Phb2 Hsph1 Myl2 Etfa Fkbp8
Aqp1 Sod3 Ndufs7 Cish Bbln Des Cd74 Ldha Uqcrc1 Ptms Gpd1 Aldh4a1 Col1a1 Nupr1 Etfb Ndufc1 Mrps35 H2ac19 Cyc1 Acadvl Clec2d Grcc10 Acsl1 Sfxn1 Htra3
Ndufa12 Ca3 Slc25a39 Hsp90ab1 Psap Mapkapk2 Acadm Klf9 Apmap Echs1 Pcbp2 Cd300lg Rhob Zfp36l1 Eef1a2 Klf2 A130038J17Rik Hspa1a Pdk4 Pon1 Pkm Tmem234 Lgals3bp Apba3 Serpinh1
Hspd1 Tomm6 Rhou Cox6b1 Gmpr G0s2 Hspa9 Nnmt Kcnk3 Psmb4 Pdk2 Clstn3 Fabp3 Ifi27 Trf Atp5f1d Slc1a3 Fkbp4 Retsat Atp1a2 Atxn2 Ubg Uba52 Cebpb Psme3 Mknk2
Nrp1 Gstz1 Crat 5430406J06Rik Uqcrc2 Rmdn3 Rgcc Tecr Hnrnpl Tax1bp1 Pygl Cox14 Ttc7b Reep5 Vldlr Hint2 Hp Ifi27l2a Cyb5b Cs Eif4h Cstb Ubl3 Adig Cpt2
Mcee Nadk Abhd17a Mgll Cidec Mrpl37 Bckdk Tmem259 Rnf187 S100a13 Arl6ip1 Ak3 Tmbim6 Ndufa10 Cd151 Gpx3 Apoe Ypel3 Ndufs2
